# Cell-essential genes in A2780ADR

Organism: Homo sapiens
Source: BioGRID ORCS
Library: Human CRISPR Library v.1.1 (CRISPRn, knockout, Cas9)
Format: Pool, negative selection
Genes scored: 17995
Analysis: BAGEL
Hit criterion: Score.1 (Bayes Factor) > 0.0
Study: Behan FM (2019), PMID 30971826

Genes with a Scaled Bayesian Factor (BF) greater than 0 were identified as fitness genes (hits) for this cell line in this CRISPR screen. The modified BAGEL analysis computed gene-level BFs by the sgRNAs by averaging them instead of summing them. A 5% FDR threshold was used.

Hits (1908):
FNTB, PSMC3, H2AC14, RPL12, NSA2, EXOSC4, TTC1, RBX1, NARS1, NEDD8, WDR75, RPF2, POLR2B, SART3, PRELID3B, DHX37, GTF2B, LAS1L, PPIL2, IPO11, GPKOW, NOP16, DYNC1I2, NPM1, PAK1IP1,
EIF4A1, SARS1, YARS1, XRCC6, XAB2, WDR74, WDR43, USP39, UBTF, UBL5, TUBB, TSR2, TOP2A, TMED10, TBC1D3F, SRSF3, SNRPG, SNRPF, SNRPE, SNRPD3, SNRPD1, SNRPA1, SMU1, SF3B5, SF3B6,
SF1, RPSA, RPS8, RPS7, RPS5, RPS4X, RPS3, RPS28, RPS23, RPS21, RPS20, RPS19, RPS18, RPS15A, RPS15, RPS14, RPS12, RPS11, RPL7, RPL6, RPL5, RPL37A, RPL36A, RPL34, RPL32,
RPL31, RPL30, RPL3, RPL27A, RPL26, RPL24, RPL23A, RPL23, RPL21, RPL18A, RPL17, RPL15, RPL13, RPL10A, RPA3, RGPD6, RAN, PUF60, PRPF38A, PRPF19, PRELID1, PPIL1, PPAN, POLR2K, POLR2F,
POLR2A, POLD1, PLK1, PLGLB2, PHF5A, PHB2, PHB1, PCNA, PAFAH1B1, ORC6, NPIPA5, NOP58, SNU13, NCBP2, NAA50, MED6, MARS1, MAK16, MAD2L1, LYRM4, LSM3, LSM2, KIF23, KIF11, IARS1,
HSPE1, HSPD1, HSPA9, H2BC15, H2BC7, H2BC3, HINFP, GTPBP4, FAM86B1, ESPL1, EIF6, EIF4A3, EIF1AX, EEF2, EEF1A1, DYNLRB1, DTL, DKC1, DHDDS, DDX56, DDX47, DARS1, CSE1L, COPB2, CHMP2A,
CDK4, CDC7, CDC27, CDC16, BIRC5, BCL2L2-PABPN1, ATP6V1A, ATP6V0C, ATP5F1A, ABCE1, THOC2, POP1, CIAO3, RCL1, SF3B3, RUVBL2, MDN1, PSMA6, DBR1, CCNK, POLR2C, IPO13, INCENP, NOP56, EIF3F,
RPL19, INTS11, MCM3AP, TUBA1B, SNRPB, NRDE2, ALG2, RPS25, RTF2, MCM7, NUTF2, POP5, LDB1, EFTUD2, RBM14, PKMYT1, TBL3, HNRNPK, GSPT1, EIF3B, CTDP1, FBXO5, PSMB3, WDR33, DDX21,
AURKB, RRN3, PPP1R8, SNW1, CDK1, ANAPC10, NXT1, VDAC1, U2AF1, SRP54, UBE2I, LSM5, DMAP1, LSG1, RPL11, GET3, SPC25, RPP38, RANGAP1, TAF6, RPLP1, DNM2, GPN2, HEATR1, PLK4,
BNIP1, RPL36, WDR25, VIRMA, TM9SF3, SOD1, PSMD2, IMP3, CDT1, RACK1, MYC, ARIH1, CENPM, CARS1, MED20, SF3A3, RBMX, HNRNPU, CDC20, CRNKL1, ABT1, RSL24D1, EIF2B2, SPC24, ACTL6A,
SUPT16H, POLR3B, SS18L2, ILF3, GTF2E2, CDK9, SRSF2, IGBP1, EIF4E, PSMA7, NAT10, TUBGCP4, INTS9, ATR, GAK, NUP93, PHAX, RINT1, DDX49, RPLP2, TPX2, TRNT1, SNUPN, SPDL1, PSMB6,
LSM7, ATP2A2, KIF4A, GNL3, DIMT1, WDR1, COPS6, PPWD1, NOL6, ECD, GINS4, UTP4, KIN, TRA2B, COPB1, LCE1E, ATP6V0D1, PNN, GPX4, WDR18, GTF2A2, PDCD11, NCBP1, AQR, RSL1D1,
COPS5, TRMT112, TICRR, ZCCHC9, BUB3, RRS1, ABCB7, MED11, DNTTIP2, LUC7L3, CDC5L, KCMF1, DDX41, PSMA2, RPAP1, PRPF8, UTP15, MFAP1, UBA52, CKAP5, DAD1, BOP1, RRM1, SEH1L, FAM50A,
HCFC1, PCID2, POLR2H, GTF2A1, UBE2D3, SACM1L, TUBGCP6, PSMD13, NAA15, COPS2, ERCC3, URB1, GTF2E1, RHOQ, ACTR10, GINS2, SRRT, VPS4A, RPLP0, CDC23, MFN2, EIF3D, HAUS1, PDCD7, POLR3A,
OGT, UPF2, SF3B1, ESS2, SYMPK, RCOR2, DDX54, EIF3CL, CENPK, KARS1, SRSF11, SRSF7, UFD1, CCT3, AAMP, NUBP1, ANKLE2, SEC13, FERMT2, EIF5A, YBX1, EXOSC9, PSMC4, NUP133, PMF1,
RPF1, RNF20, NPLOC4, RPS27A, UBE2M, EXOSC7, GINS1, U2SURP, RACGAP1, POLR1B, NUCLEOLIN, POLA2, SNRNP25, MYBBP1A, EIF3J, PABPC1, CPSF3, NUMA1, VPS28, STX5, MED4, CENPE, CCT8, PLRG1, PSMB5,
PAM16, DHX8, SUPT5H, SCFD1, COG1, VMP1, NKAP, LSM4, CHEK1, ELOB, RPA1, PSMA1, PCBP1, CENPA, SMC4, HAUS5, PCF11, USP7, DHX36, NAPA, DHX15, KAT8, EXOSC2, RPS13, EWSR1,
POLR1F, SUPT6H, NSL1, AARS1, COPS8, SNRNP27, POLR3H, DDB1, NIFK, PSMC6, CDC45, PWP2, CINP, H3C13, NUP214, CIAO2B, COG3, RPL18, EIF3A, MCM2, ISY1, CCNH, BYSL, RBBP8, CXXC1,
XRCC5, ENY2, YY1, FECH, EXOSC3, RPS16, RPL38, NIP7, ALG1L1P, LARS1, EPRS1, MRPS21, LTO1, HYPK, RPL27, ISY1-RAB43, RCC1, DDX24, DNAJA3, MED27, INTS2, RPAP2, KPNB1, NUS1, ZNF574,
SNRPD2, GRPEL1, UXT, PRPF4, VCP, SSU72, USP17L5, CDC123, TRAPPC8, TIMM10, NDUFC2-KCTD14, SEL1L, PES1, SRBD1, NGDN, RBM17, CENPW, TUBGCP2, RMP64, THAP1, SLU7, NBPF4, USP5, WDR70, CCAR1,
PSMD6, NUP50, CWC22, XRN1, DONSON, CSTF3, PSMB4, QARS1, BIRC2, EDC4, TRIM37, GABPA, RBM10, EIF2B4, RFC5, BMS1, WDR3, CLP1, GET4, NUP155, ALDOA, RPA2, NCAPG2, HJURP, AFG3L2,
LONP1, NOL7, CSNK1A1, THOC3, FDX2, NOL8, FARSB, UTP11, ISG20L2, ARL2, AKIRIN2, CACTIN, DNM1L, SF3B2, MCM5, PABPN1, HNRNPH1, EIF2S3, ISCU, NPAT, HTATSF1, ERH, TNPO3, ATP6AP1, DUT,
POLR2D, C19orf53, CPSF2, CCNA2, UTP20, KRTAP5-10, PRPF38B, BRD4, TFIP11, NOP14, EAPP, RPL8, POLR2E, SEC11A, PSMA3, SRSF1, CFAP298, MAGOH, MED28, TARS1, CPSF1, POLR3E, PSMD3, FCF1, TOPBP1,
RPL4, NUP85, EIF5, TUBG1, NUP160, RPS24, POLD2, USPL1, SLC35B1, COG7, H2BC4, CTNNBL1, HSD17B12, PSMD11, SFPQ, NSF, LTV1, TSC2, RMP24, EXOSC8, CAPZB, PRC1, WDR82, NOL9, CTCF,
ALDOC, BRF1, VARS1, RBM25, WARS1, TINF2, POLR2L, EIF3I, PRPF40A, DYNC1H1, EIF2B5, TERF1, NXF1, SDAD1, NUDT21, RABGGTB, DHX38, FARSA, SPOUT1, TXNL4A, TUT1, SF3A2, RPS9, POP7, NVL,
DDX10, COPA, DDX5, DGCR8, PPM1D, DHX9, PSMB2, RPL14, SKP1, RNMT, DSN1, U2AF2, SNRNP200, UNC50, PMF1-BGLAP, ANAPC1, SSRP1, CHERP, PSMD12, DDX18, CDC26, SDE2, ZWINT, LETM1, ATP6V1G1,
RNF113A, MEPCE, PSMD14, DCP2, BUD23, UTP25, ELL, COXFA4, WDR12, BRF2, CHAF1B, RAD51C, MPHOSPH10, SON, RPS10, YKT6, NCAPH2, YJU2B, POLR2G, CDK11A, PPIL4, SLC7A6OS, STX18, DAP3, TONSL,
HNRNPL, GPN1, GNL3L, CIAO1, ELAC2, H2BC9, MRPS25, SETD1A, SEC61G, PPIA, RIOK2, ATP6V1B2, RRM2, TSR1, PPIE, YJU2, TMA7, TOMM22, PIK3C3, EXOC3, CENPN, DDOST, TMEM258, RPS19BP1, FAM32A,
EIF4G1, ETF1, TUBGCP3, ITGAV, DDX39B, ATP5F1D, NDUFB9, RBBP4, CDC73, UTP18, POLR1C, MZT1, ZNF236, NDE1, TTC27, RRP1, RPL35A, CSNK2B, TPR, TRRAP, TRIAP1, BRIX1, RBM19, H2BC13, PSMD7,
NOC2L, METAP2, RPL7L1, ERCC2, NCAPG, INTS7, NOP9, CFLAR, RPL13A, WDR36, RNGTT, UTP6, MCRS1, HUWE1, RAE1, HSPA8, OGDH, CCT2, CRCP, PSMC1, POLD3, MED31, RAMAC, NUP205, CLNS1A,
UBA1, H2AC17, FNTA, TAF1B, ZBTB17, TIMM9, RFC4, CUL3, ATP5PD, CENPC, DR1, UPF1, SYF2, SLC25A3, ATP5PB, THOC5, GARS1, MDM4, CDC37, EIF3E, TAF7, RBBP6, PSMD1, UBR4, BCLAF1,
MED30, EBNA1BP2, RNPS1, TP53RK, POLR3C, NLE1, ATP5PO, GPS1, CCT7, SNRNP40, EIF3G, MTBP, PNPT1, TSG101, MIS12, PKM, NRF1, SDHC, PRPF18, HSCB, SAP18, FBL, SRP19, POP4, SAMM50,
COX17, RRP9, GNL2, COPG1, RPL35, MCM6, CLASRP, GGTLC2, GTF2H1, PSMB7, CHCHD4, CCT6A, ATP5MG, PTPA, ZPR1, CHAF1A, TTI2, RPL28, HAUS7, SUPV3L1, EIF3C, CDC40, UBA6, COX6A1, DDX27,
GRWD1, CNOT9, YAE1, RPS6, PHF23, AATF, PFDN2, NOL10, DHX16, MT1E, DROSHA, NOL12, AARS2, SRCAP, SMC2, ZNG1A, AHCTF1, LSM12, ZNHIT6, RRP7A, ATP6V1C1, TAF1, MAX, ANAPC2, PELP1,
EEF1B2, PSMC2, PA2G4, SNAPC3, PSMA4, ITGB5, HAUS6, ANAPC4, 729574, VPS37A, MTREX, H2BC11, CDK2, RPP14, TTI1, NDUFB3, ZNF217, SERBP1, TRAPPC2, SCYL1, MRPL36, RAD51, CDC6, CCDC59, CDK7,
PNO1, TUBA1C, H2AC16, PRPF3, SIN3A, MARS2, ICE1, MRPL57, PMPCA, NAPG, SNRNP70, NDUFC2, RBM42, ZNF830, GINS3, SMG6, TCERG1, TAF1C, SF3A1, WIPI2, SMNDC1, RPAP3, POLR3F, PSMA5, PDRG1,
ORC1, ATP5PF, NDUFB7, USP36, RBMXL1, XRN2, CLSPN, NOM1, MIS18BP1, RNPC3, RIOK1, SEM1, PFDN1, MRPL50, KRR1, PISD, FSAF1, ELOC, KRTAP5-6, MED9, NUF2, PREB, DBF4, H2AC15, VPS18,
NHP2, USP37, EXOSC6, COPE, MASTL, PTPN11, COPZ1, POLR2I, NMD3, DCTN5, ECT2, CHMP5, CEP192, H2BC18, NDOR1, TMEM183A, LCE1F, ATP6V1E1, BPTF, DPH3, ATP6AP2, DHFR2, KRTAP5-11, ILF2, KRTAP9-4,
POLR3K, TOP1, RPS2, TAF12, POLA1, UQCRFS1, ACIN1, PRMT5, NOP10, LIN52, TRAF2, SRFBP1, KANSL3, URB2, SAP30BP, C9orf78, GBF1, ZNF407, COG6, RNF31, SRRM1, TIMELESS, RFC3, GTF2H2C, AFG2B,
GLRX5, PSMB1, SKA2, MRPL43, SKA1, DNAJC8, TEX10, BCCIP, INTS8, ALG11, ATRIP, NOPCHAP1, CEP57, RPL37, ATP6V0B, KIF20A, VCY, NAA10, XPO1, SNRNP35, TELO2, RRAS2, TSLIG1, MRPS10, GEMIN5,
LDHA, MPHOSPH8, TMA16, AURKA, ZC3H18, ZBTB35, POLE, CTR9, BANP, SKA3, TUBGCP5, POMP, RABL2A, IMP4, MRPS35, PCNT, PTTG1, DEXI, RFC2, HMGCR, H2AC12, WDHD1, PRPF6, MCM4, KRTAP4-11,
CCT5, PNISR, CCDC174, SPCS2, EXOSC5, SLBP, DDX23, MED21, GOT2, CHMP6, ATL2, LCE1A, PCBP2, LIAS, VPS53, RBM8A, NFS1, NAA20, UTP14A, COG8, DDX52, MRPL46, RPL22, MRPS33, BTF3,
SPICE1, INTS4, ZNG1C, THOC1, PRIM1, TFAM, CCDC12, BIRC6, TEDC2, USB1, RARS1, MTFMT, SMG1, YARS2, RPL7A, KDM1A, USP8, ATP6V1H, CYCS, SF3B4, SPCS3, TRAPPC5, YTHDC1, SNAPC4, CRCT1,
NUDC, DIS3, EIF2S1, SSX2, UQCRH, GGPS1, SBDS, STEEP1, GEMIN7, GPN3, UBAP1, CEP295, PPP4C, ACTR2, H3C14, NBAS, GET1, SCD, TIMM23, SNAPC1, COX6B1, HAPSTR1, TRAPPC3, GEMIN4, SRSF10,
TRAPPC11, HAUS4, WDR5, EIF2S2, NAA38, DCTN3, CENPL, EIF4ENIF1, CCDC86, WDR24, SNRPC, H3-4, DLST, KIF18A, MRPL45, GNB1L, H2AZ1, PPP1R7, VPS25, ISCA1, CNOT1, CNOT7, POLR1A, MTPAP, NFYB,
FAM25A, ZNHIT1, GOLGA6A, ANAPC5, CRKL, ZNF335, TOMM20, MRPS2, FKBP1A, MCM3, MED17, H2AC6, POLE2, CDKN2B, CEP55, SOD2, WEE1, NEDD1, UBB, LIMS3, KNL1, XAGE3, RRP15, BTAF1, INTS1,
TAF5, CIAPIN1, EIF4B, PTCD3, ARMC7, ESF1, ANGPTL5, SAE1, DDTL, SMC3, MRPL35, NDUFA13, PTK2, KRTAP5-8, NUBP2, TRIM49D1, CEBPZ, H2AB1, FAM204A, DARS2, WBP11, TTF2, PPP2R1A, IKBKG, NRBP1,
HMGA1, CEP85, FAU, SHQ1, ATP5F1B, TTK, TTF1, MRPL41, TOP3A, SMC1A, NDC80, DNAJC17, RTTN, QRSL1, HK2, PPP1CA, NCAPD3, HNRNPC, MRPS31, AIRIM, MRPS18C, JMJD6, TRAPPC1, IK, PIK3R4,
NUP153, COPS4, MRPL37, UBE2C, TIMM13, ECSIT, LENG8, MTOR, DDX20, BUD13, TOMM40, MCM10, SPRTN, NDUFB1, H2BC6, RPP40, RAB1A, ZNF492, BUB1B, TIPIN, TIMM22, C12orf75, MRPL38, EGR2, KIFC1,
TLK2, ZC3H13, DCTN2, RBM39, CDK5RAP2, UBE2L3, RHEB, RAC1, MRPS28, ATP6V1D, FXN, PTPN23, ZZZ3, SENP6, PSMG4, POLR1G, GAR1, METAP1, EEF1G, WAC, GLE1, RRAGA, HAUS3, SNAPC2, NIPBL,
MTG2, NOC3L, MCTS1, HDAC3, WDR73, POTEJ, ACTR6, BRI3, CMC1, METTL3, GTF2H4, MCPH1, LRPPRC, POLE3, HNRNPA1, ZNF207, ZFR, LCE2C, HGS, RBMX2, RPP30, RSRC2, NUFIP1, INTS3, ATP23,
NOL11, LLPH, HEPN1, NOTCH2NLA, METTL17, PPP1CB, MED22, CFL1, EXOSC10, COX7C, ZBTB11, OTUD5, UBE2N, TAF10, ISCA2, HYLS1, ANAPC11, KANSL2, HIPK1, PRP4K, DCTN6, LSM6, MMS22L, OSGEP, GEMIN6,
ATP5F1C, PMPCB, UQCRQ, EIF2B3, SSX4, PRAC1, SPAG5, TMED2, TFB2M, ENO1, AFG2A, REV3L, IFITM3, USP10, BMI1, H2BC5, MED10, COX11, EFL1, CCNT2, SUCLA2, ATG14, CSTF1, RRAGC, MRPS24,
TSEN2, NOP53, IARS2, H2BC12, UBE2NL, ATP6V1F, NCAPH, AGAP6, PGAM4, SPDYE1, THOC7, MRPS27, SVBP, OSBP, LCE2D, RRP36, RFC1, PPHLN1, CIP2A, MED29, KDM2A, RTF1, TCP1, MRPL55, KPNA4,
GEMIN8, NOB1, COX6C, GMPS, GAPDH, PCM1, FRG2C, TPI1, TOMM70, FAF2, COG5, TSC1, PTMA, ELP1, H2AJ, SASS6, ARGLU1, DDX46, CENPI, NUP88, DSCR4, EXOC1, HNRNPM, ZNF730, CENPU,
SLIRP, SGF29, H2BC8, PSMG3, CENPO, MED18, COX14, BCAS2, SUGP1, KAT5, BCL9, GTF3C1, MRTO4, CEP97, SFSWAP, PDSS1, MZT2A, MED7, GOLT1B, TRMT10C, SBNO1, DIDO1, DNAJC19, DNAJC11, TFDP1,
TWNK, GFER, HNRNPA2B1, ANLN, HSPA5, SMG5, CWC25, RPN2, ZC3H8, SMS, CDAN1, CCDC144A, CWF19L2, MRPL24, STIL, PIGY, YTHDF2, ARL4A, CAMLG, TBCA, GPHRA, EIF3M, NDUFB4, ATP5MC2, RABGGTA,
MRPL28, TAF2, GPBP1L1, GABPB1, MSTO1, RGPD2, PRDX2, MPHOSPH6, METTL16, GFM1, URI1, FIP1L1, MAP3K7, IDH3A, NFYC, SSB, OTOP1, CRIPTO, NAA25, PINX1, RBBP5, GPI, PRDX4, MRPS11, POLR3D,
KRTAP19-7, SSX3, SUZ12, NBPF6, ZNF705D, RGPD1, PAF1, MRPL10, TUFM, GADD45GIP1, MRPL14, SLC39A7, COQ2, MRPL27, PSMF1, LPCAT3, FCGR1BP, ZWILCH, CHD1, IPO9, MRPS5, RPN1, HIGD2A, CHCHD1, F8A3,
YWHAE, EIF4EBP2, SRRM2, GGTLC1, MRGBP, NFYA, PPP2CA, ABCB1, BANF1, MCL1, CSTF2, ZNF141, BECN1, COX8A, GCSH, CHMP3, MRPS12, OIP5, BCS1L, CPSF6, UVRAG, DNMT1, POMZP3, KRTAP5-3, GOSR2,
ATG2B, ACTG1, CCNE1, SMG7, SMARCE1, ZC3H3, MRPL16, GNL1, HCCS, BUD31, CDCA5, NR2C2, CD86, MRPL21, TRMT5, PRR13, RASA4, EIF3H, KANSL1, SLC25A28, MRPS26, CELSR2, PFDN6, VPS41, RAB2A,
KRTAP19-6, GTF2H2, MRPS34, PGGT1B, DHX33, ATP5MJ, KCNC1, CDCA8, TAB2, ABRAXAS1, ZRANB2, SUMO1, TGS1, MRPL58, IQCB1, RASA2, UQCRC1, EIF1, UBR5, KAT2A, NDUFAF3, HSPA14, ARCN1, INO80B, INO80,
NDUFAF2, VARS2, LGALS9C, SLC25A5, MRPL51, RTCB, LSM14A, DDX6, CENPT, INTS13, ZCRB1, PRKRA, OPA1, MRPS6, HAP1, YWHAZ, DHX30, ASPM, MRPL23, UTP3, EIF1AY, PAIP1, MRPL44, DPH2, PIGL,
PRORP, DOHH, PYURF, METTL14, POTED, MYL12A, LAGE3, WBP1, MPV17L2, KRTAP5-1, TRAPPC13, TXN, ADAR, LMNA, HNRNPA3, ZNF519, MRPL48, COG4, UROD, MRGPRX3, RFT1, SARS2, XPOT, SLC30A9, USE1,
AKR1B15, MRPL9, ZNF593, NRBF2, ATOX1, PHIP, RPTOR, RDM1, EEF2KMT, TMEM50B, RNF168, KLHL18, SLC25A38, ERCC6-PGBD3, COX18, VPS16, DNAJB6, UBE2V1, MSH2, PTMS, DRD5, RNF40, KDM5C, TEFM, KRTAP4-8,
LAMTOR3, SRF, MRPL40, CIRSR, PRPF31, BOLA3, LRR1, CDC42, PTTG2, COA5, ZC3H4, EDEM3, TMEM242, NPHP3, PCYT1A, CD3D, THAP5, VPS13D, RRP12, VPS54, ADH5, DEFB103B, KCNJ9, YEATS4, NDUFV1,
CIAO2A, ATAD2, H2AC18, ZMAT5, CDK5, ACO2, ALYREF, TIMMDC1, FBLIM1, MVK, HMGN2, NAA30, SSBP3, SKP2, COG2, MRPL4, HAUS2, TANGO6, SCG5, BRWD1, TBCD, ACTR8, MT1B, PLA2G12A, SURF4,
ENTREP1, SIGLEC11, MYBL2, CENPH, UBE2S, KRTAP19-3, PIN4, COX4I1, GUK1, RGS13, RPE, UQCRB, GTF3C2, POLR1E, STAC3, PDCD6IP, PRR23D1, TAF1A, COA3, PPAT, DDX3X, UQCR11, CNOT2, ZSCAN18, FTSJ3,
UBE2G2, GABARAP, UBA2, BORA, VTI1B, NFE2L3, ZNF212, PCDHGA1, BACC1, ABHD17A, ATP5ME, CALM2, KRTAP5-5, ELP3, MRPS17, COX20, SCGB1C1, POTEI, DMAC2, IGLON5, NDUFA8, TM2D1, CATSPERT, TTC4, TAF8,
HARS1, KRTAP4-7, SSX5, CA5A, CCNB1, GTF3C3, NAF1, AKIP1, TRAF6, PLAGL2, VDAC2, OTUD6B, MTRF1L, RAD1, IL31RA, HAUS8, IST1, CTU1, PIGC, CEND1, ZNF98, RPL26L1, MRPL42, H2AC7, DTYMK,
SNAPIN, BUB1, LIN9, TCP11X2, KRT8, COX19, PARP6, PSME3, CPSF4, IFNA13, BTF3L4, TRIM64B, RFPL2, RHOXF2B, PLAC9, EPN1, PERP, RAD21, GLT8D1, TUBB4A, ELK1, ARPC4, SFTA2, NDUFAF4, WARS2,
MAD2L2, MGAT1, MRPL18, KMT5B, AP2S1, PPP1R12A, PAXBP1, DENR, FAM91A1, ATMIN, MRPS23, PARVB, SMIM13, BRAT1, FBXO9, CNOT6L, CHD8, ULBP2, ATG3, AK4, SUDS3, SLC9B1, BARD1, ARMC10, NISCH,
CHD4, KRTAP21-2, RAB18, NDUFB8, MRPL1, KRTAP21-1, FAM168A, RAD52, SPAG11B, BAP1, MAT2A, CASTOR3P, ZC3H11A, FOXM1, NDUFA11, TAF1D, AGL, HIKESHI, ZMAT2, CCDC9, SLC39A10, FBXL5, RPP21, SMARCA5, RBM28,
CENPF, ANKRD52, VCL, FBXO11, IBA57, SPOP, RHOF, SRSF6, WDR83, DPCD, ADSL, SMARCD2, NOLC1, GLMN, RAB1B, NOP2, CTAG1B, QTRT1, NUP98, MED26, TUBG2, EIF5AL1, TUBB4B, TMEM243, KRTAP4-2,
DNAJC24, NUP54, NDUFA9, KCNA7, TPGS1, INTS12, ENDOG, KRT86, ATRN, ACTR3C, NSD2, COQ4, XCL1, AKIRIN1, FOXN2, ITM2B, PRDM10, PHF10, CKS2, YIPF5, APIP, SPRR1B, PUM3, VDAC3, PHC1,
TIMM44, THG1L, SNRNP48, BAG4, SEC61A1, CCDC51, PCDHGC3, GSTT2, AURKAIP1, ZBTB9, ADSS2, MALL, KRABD4, AOAH, AK6, CCDC107, PDZD9, GTF3A, EBLN1, POM121C, SPRR2G, FARS2, TMEM41B, MED14, VCX,
NFU1, STT3A, ST3GAL1, MAGEA2, TSLIG2, ZNF622, ATP6V0D2, ZNF559

Cells: A2780ADR (Ovary Adenocarcinoma Cell Line)
Setup: Timecourse, 14 Days
Phenotype: cell proliferation
